Organism: Homo sapiens
Source: Enrichr library LINCS L1000 Chem Pert
Set type: genes differentially expressed after treatment with a drug or compound
Resource: https://clue.io/

Up-regulated or higher (41):
- ZNF813 (zinc finger protein 813)
- IL12A (interleukin 12A)
- IL6ST (interleukin 6 cytokine family signal transducer)
- AVIL (advillin)
- HAX1 (HCLS1 associated protein X-1)
- FGFR2 (fibroblast growth factor receptor 2)
- PTK2B (protein tyrosine kinase 2 beta)
- CASP10 (caspase 10)
- MAMLD1 (mastermind like domain containing 1)
- NR3C1 (nuclear receptor subfamily 3 group C member 1)
- BCLAF1 (BCL2 associated transcription factor 1)
- CRYGC (crystallin gamma C)
- GJD2 (gap junction protein delta 2)
- SATB1 (SATB homeobox 1)
- AKTIP (AKT interacting protein)
- CPLANE1 (ciliogenesis and planar polarity effector complex subunit 1)
- BBS4 (Bardet-Biedl syndrome 4)
- CD58 (CD58 molecule)
- PSMB10 (proteasome 20S subunit beta 10)
- FNBP1 (formin binding protein 1)
- DDR2 (discoidin domain receptor tyrosine kinase 2)
- HDGFL3 (HDGF like 3)
- ELAVL1 (ELAV like RNA binding protein 1)
- DICER1 (dicer 1, ribonuclease III)
- APOOL (apolipoprotein O like)
- DDR1 (discoidin domain receptor tyrosine kinase 1)
- EWSR1 (EWS RNA binding protein 1)
- ENOPH1 (enolase-phosphatase 1)
- AKR1C3 (aldo-keto reductase family 1 member C3)
- XK (X-linked Kx blood group antigen, Kell and VPS13A binding protein)
- PYGL (glycogen phosphorylase L)
- CLCN7 (Cl-/H+ antiporter 7)
- OXA1L (OXA1L mitochondrial inner membrane insertase)
- DSG2 (desmoglein 2)
- BNC2 (basonuclin zinc finger protein 2)
- LHX1 (LIM homeobox 1)
- ASF1B (anti-silencing function 1B histone chaperone)
- AMZ2 (archaelysin family metallopeptidase 2)
- RECK (reversion inducing cysteine rich protein with kazal motifs)
- NOTCH1 (notch receptor 1)
- SYNGR3 (synaptogyrin 3)

Down-regulated or lower (29):
ADAP1, ADCK2, ALOX5AP, C6orf62, CCND2, CTNNA1, CYP51A1, DERA, FAM149B1, GLRX, HTR5A, ITSN1, LHPP, MVB12B, NPAS1, NRSN2, NRXN2, P2RY14, PLEKHH3, RBCK1, TM4SF1, ZNF821, ZNF83, ZNF839, ZNF84,
ZNF91, ZNRF4, ZP2, ZRSR2

Gene list: CPC015 HT29 6H-quinidine gluconate-10.0
